RBFOX1
Homo sapiens, Harmonizome dataset LINCS L1000 CMAP CRISPR Knockout Consensus Signatures

RNA binding protein, fox-1 homolog (C. elegans) 1. The Fox-1 family of RNA-binding proteins is evolutionarily conserved, and regulates tissue-specific alternative splicing in metazoa. Fox-1 recognizes a (U)GCAUG stretch in regulated exons or in flanking introns. The protein binds to the C-terminus of ataxin-2 and may contribute to the restricted pathology of spinocerebellar ataxia type 2 (SCA2). Ataxin-2 is the product of the SCA2 gene which causes familial neurodegenerative diseases. Fox-1 and ataxin-2 are both localized in the trans-Golgi network. Several alternatively spliced transcript variants encoding different isoforms have been found for this gene. [provided by RefSeq, Nov 2011] (NCBI Entrez Gene Database, 54715)

Link: https://ncbi.nlm.nih.gov/gene/54715
Set type: gene perturbation
Association: gene-gene associations by differential expression of gene A following perturbation of gene B
Measurement: gene expression by L1000 assay

Increased expression (250):
FIS1, PUF60, AOC1, GPI, OLFM4, TCN1, AKR7A2, ZBTB18, LCN2, MLPH, TFF3, TRIP6, NEO1, FGFR3, GALC, MAGED1, TARP, TTC39A, CYP1B1, SMC1A, RNF167, PENK, PLEKHA5, MINK1, GPR137B,
PFKL, FKBP9, TGM2, CCL4, SRGN, CALB1, CAPG, TECR, CLIP2, TMEM164, TRRAP, TRIM8, VPS51, TRIM28, ARID1A, PRKCA, MAD1L1, CSRP1, MAZ, DDAH1, ALOX5AP, MDK, CCL20, CST7, NOTCH3,
VCAM1, SLC7A1, PPDPF, PKM, NEBL, CYBA, ALOX15B, SMG7, PNMA2, EFNB2, ELN, IGFBP4, PFKM, NEFH, C14orf132, UBR4, ALDH4A1, ALDH7A1, RCAN1, NFATC3, MEPCE, AGRN, TTC38, ARG1, MARCHF8,
MT1X, ALOX5, WBP2, NKG7, ZNF423, ACOT7, MCM7, PRUNE2, RNF19B, CYBB, EGR3, RRBP1, ANK2, CIT, DPYSL2, AZU1, ABCC4, ENO2, TSC22D4, ERBB2, SLC25A1, HOXC10, CLIP3, BIN1, AKR7A3,
PRR5, FAXDC2, HMGCS1, SPTAN1, CYFIP2, GRINA, SMTN, CD81, MAP1A, UGCG, SIDT2, ITPK1, CAPNS1, SF3A2, RNF187, PLBD1, EFHD2, BCR, ARAF, EIF2AK2, GALNT10, ARHGAP33, PYGB, NCAM1, BAHCC1,
BCL3, PRODH, PRKDC, COPG1, PTN, PON2, FLOT2, NBL1, LTBP2, SLC39A4, TMC5, NCDN, DNMBP, LPCAT1, NUCB1, PACSIN2, SORL1, CRISPLD2, BAZ1B, ID4, ICAM2, ADO, HNRNPUL1, XYLT1, MAP3K6,
ZMIZ2, KIAA0930, PTP4A2, G0S2, ATP6V0D1, GMPR, MLF2, MAP2K2, APPBP2, CSF2RB, CCNF, KLK11, TBC1D5, RAB5B, DPEP1, FAM107A, PLXNB2, NUDT4, BCAT2, ITGAM, TJP2, LIMK2, RORA, CDK14, CTBP2,
VEGFA, TUBB2A, SIRT3, TSPYL5, FXYD1, TSPO, GOLIM4, GPM6B, SOX9, DCXR, MT1E, USP48, TFPT, ZNF45, SLC2A1, LEFTY1, GALNS, MAN1C1, TIMM22, MED22, SLC4A2, HMG20B, CREB3L1, GSTP1, SLC38A10,
SND1, WWP2, S100P, TMEM176A, TST, IQSEC1, CUEDC1, CEP15, TRIB2, TRIM68, EPHX1, CHD1L, BMP2, CDH1, SP2, EIF3B, PGGHG, MMP12, SOCS2, GLUD1, PDE4A, TCF25, TMEM131, PKN1, QKI,
LEPR, HDLBP, ALDH2, TRMT5, TENM4, TAPBP, FASN, ZNF574, CHMP1A, TACC2, PITPNC1, SMYD3, REX1BD, ACACA, ATG2A, RBCK1, POLD2, PATZ1, WNT5B, ACADVL, DACH1, DMAC2, SETBP1, NDUFV1, CA12

Decreased expression (250):
MAP7, CLEC2B, CXADR, LUM, HS2ST1, DNAJA3, TFPI, SGK1, FN1, HOPX, TM4SF1, SLC38A2, GNAS, FABP4, COL15A1, PLA2G2A, MPZL2, PITX1, ADM, PERP, MMP11, YIPF5, SPINK2, PSMA3, RAD23B,
CD55, RBMS1, HERPUD1, TPD52L1, CALD1, SPTSSA, PDLIM3, DUSP1, KYNU, AMDHD2, TMEM126B, NCK1, TMEM230, ATP6V1G1, RAB1A, SELENOT, HEBP2, ATG5, COMMD10, CKS2, TCEAL9, SCARB2, DDX21, SNAI2, ZBTB35,
FZD6, GLTP, PRNP, RGCC, ELL2, BEX4, ARNT2, TRAM1, CLDN1, EMP1, TXN, NDUFB6, TFRC, DKK1, BEX3, IL13RA2, ANXA1, EPCAM, COL10A1, APOA1, UBE2B, HACD3, MRPL18, CCNC, ZNF281,
RSL24D1, DNAJA1, TNFSF4, ID2, LAMTOR3, ADH1B, CHMP5, CTTN, SLCO3A1, CDC42, TIMP3, ID1, CD164, COL11A1, MOCS2, CITED2, EFNA1, CGRRF1, CCNA2, CSRP3, CALCRL, CD52, CARHSP1, SDC2, SLPI,
SLC31A2, GTF2A2, C3, PRKD3, S100A2, MIR22HG, ABHD3, IFNGR1, TSPAN13, PMAIP1, LOX, PSMA6, EIF5, CPVL, KLF6, POSTN, GCH1, HSPE1, TDO2, POLR2K, PEX3, MOB4, CNIH4, EXOC5, SLC39A8,
IFI16, CD99, TPRKB, CCL14, S100A7, RCN2, SELENOF, ABLIM1, ATP5MG, CYTL1, LYRM2, RNFT1, HHEX, LY96, MACROH2A1, SEC61B, ENPP1, CD59, NOP10, NPM1, PCLAF, PCSK6, ITM2A, CHPT1, SCGB2A1,
PNO1, FDX1, TMEM70, MXRA5, ZNF207, TFAP2C, CYB5R4, CXCL10, MRPS30, ACYP2, ABHD6, GAS1, SAT1, SPARCL1, MRPL42, MAN2A1, CRYZ, HSBP1, CREM, NDN, GMFG, EDN3, NDFIP1, ARID4A, ERGIC2,
ARPC5, GUSBP3, ST6GALNAC5, NDUFB5, GTF2B, ESR1, PMP22, PSCA, TMEM45A, SNRPG, MICA, DYNLT1, ARL6IP5, APOC3, SNCA, IL6ST, B3GNT2, ALDH1A1, THBS2, PSMA1, LEPROT, TFDP1, CLDND1, CCL2, NSA2,
PTS, SLC26A2, ACTB, CRIP1, MRPL13, HACD1, SPRR3, CHMP2B, MFAP5, LRRFIP1, ORC1, FILIP1L, SKIC8, NDUFAB1, MRPS28, LIMS1, SELENOP, ARHGEF3, MRPL22, ATP5F1C, SERPINB5, PEG3, F2RL1, RARRES1, MED6,
LAPTM4A, GTPBP8, TENT5A, DYNLL1, SERINC1, CLN5, DHRS2, ALDH1A3, CYB5R2, IFI44, ZWILCH, PIGP, NRN1, MRPL35, MARCHF7, BTG3, SRSF1, METRN, FASTKD3, MREG, ENY2, ST3GAL1, BCAT1, CDH3, ADAM10
